HBV_human_Liver_GSE38941_microbe:23
Homo sapiens, Enrichr library Microbe Perturbations from GEO

Study: GSE38941
Set type: genes differentially expressed after infection
Resource: http://www.ncbi.nlm.nih.gov/geo/

Up-regulated or higher (351):
IL32, SNHG3, GRN, APOA4, CD8A, SGO2, SYT13, ADGRE5, ASPM, SLA, TYROBP, PLPP2, ANXA3, KIF4A, DPEP2, LY96, TNFRSF17, IGHM, MKI67, HLA-DPB2, SIRAL2, E2F8, CCNB1, CPVL, ARHGAP9,
CCL5, GEM, GCNT3, CABYR, TRBC1, HLA-DQB1, UBD, LOC652493, IGLV1-40, CXCL6, MLIP, KIF20A, KRT23, MPEG1, ANXA2P2, CCND1, EVI2A, IGL, ITGA2, CSF1R, GRK3, MS4A7, ADA2, P2RY8, PDZK1IP1,
LY86, GINS1, COTL1, SLC22A15, IGKV3D-15, LOC158863, PRF1, NCAPG, CA12, LILRB5, IGK, TRIP13, SH3BGRL3, DEFB1, DUSP5, STK39, PLTP, C1QB, SLAMF7, GGTA1P, EPS8L3, FXYD2, PLP2, RUMY4, IGHV4-31,
CCN1, COMP, ACE2, APOBEC3B, PRAG1, OIP5, MIR4435-2HG, CTHRC1, LGALS1, PIM2, MLLT11, LILRB2, HCK, RHOBTB1, C1QA, C1orf162, CCR5, AURKA, PTTG1, UBE2T, VSIG4, TSPAN8, CYTIP, KDM5D, SLC7A11,
MCM5, RNASE6, NDC80, DEFA4, IL2RA, TNFRSF21, COL4A1, CDKN3, CYRIA, CHST2, IFI30, TBXAS1, PDK4, NUF2, CKS2, THEMIS2, GBP5, POU2AF1, CHTF18, MMP7, RCSD1, IL18, C1QC, CCNA2, CENPE,
ADIRF, VCAN, HLA-DPA1, LOC100510678, LOC200772, LDHB, CENPM, KLHL6, CD2, ZC3H12D, FOXQ1, WFDC1, GNLY, CD300LF, ORC6, LAPTM5, FAT1, CXCR6, BASP1, GZMK, TTK, LOC100288693, RGS1, IGKC, IGHG3,
ISG20, IGHV3-23, CDHR2, AKR1B10, KRT19, TRIM16, BICC1, SPA17, CD24, SNHG19, HCLS1, KLRF1, TIMP1, MZB1, IGKV1-5, CXCR4, ANKRD36, NMRAL2P, PCK1, GPR171, OSBPL3, SLC38A6, IGLV2-23, MAD2L1, TXNIP,
RNASEH2A, CFP, CTSS, PBK, CD5L, HLA-DMB, CD86, HLA-DRB5, ANGPTL4, SEL1L3, GPNMB, ALDH3A1, IGLV1-36, LCK, SPC25, CCDC102B, C19orf33, IL10RA, JPT1, RPS4Y1, FABP5, AP1M2, SULT1C2, CCN2, GZMH,
PYHIN1, CLDN2, MS4A4A, GABRP, LYZ, COL1A2, S100A6, IGSF6, LGALS4, SHCBP1, SIGLEC1, CCL20, CD52, IGKV4-1, TIMD4, FLJ32255, NCF2, PLA2G7, LOC100505562, CBR3, ADORA3, COL4A2, SLAMF8, CENPK, TOP2A,
RAD51AP1, ELOVL7, VSIG10L, HLA-DQA1, CD3G, NUSAP1, NCF1C, CCRL2, CAPG, IGLL3P, CDC20, AKR1B1, FCGR3A, SFN, CORO1A, KPNA2, FGR, LXN, AFP, PROM1, TSPO, INAVA, CXCL9, ITGAL, VMO1,
NCF1, CCL18, PTGR1, KLRC1, IGHA2, IL7R, TP53I3, IGLV2-11, UHRF1, TARP, COL5A1, MCM2, S100P, DEFA3, CD163, C16orf54, BUB1B, GZMB, CFD, CYAT1, G6PC1, RAB33A, RASGRP1, MAPK13, TACC3,
HLA-DRA, CD3D, SLC17A3, ZWINT, CEP55, NKG7, CD72, IGHG2, MARCO, ALDOA, C5AR1, SRXN1, C3orf85, THBS2, KIF11, HLA-DRB3, CD163L1, FCRL5, VTCN1, MS4A14, FCER1G, EPCAM, LY75, RRM2, HLA-DMA,
MELK, S100A11, LOC100510495, HMMR, IGHV4-59, PCLAF, ANKRD36BP2, C12orf75, FAM30A, TMSB10, GPX1, IGKV1OR2-108, ARL4C, NICOL1, CCL15-CCL14, KRT18, GZMA, ANLN, ANKRD36B, DEPDC1B, PIR, MICAL1, PKIB, PFKFB3, NUDT1,
CTSE, IGLJ3, SSUH2, HLA-DRB1, SPINT2, CENPU, ANXA13, NCEH1, IFI27, SLC22A11, CARD16, PRC1, DLGAP5, LUM, TPX2, SPP1, FABP3, NCR3LG1, UBE2C, NQO1, RACGAP1, LOC100133583, JCHAIN, SDCBP2, SPATA20,
CETP

Down-regulated or lower (249):
A1BG, AADAT, AASS, ABAT, ABCA6, ABCC6P1, ABHD15, ACADL, ACADSB, ACAT2, ACSM2A, ACSM3, ACSM5, ACSS2, ADGRA3, ADGRG7, ADH1C, ADHFE1, ADRB2, AGBL2, AGL, AGXT, AGXT2, ALDH1A3, ALDH2,
ALDH5A1, ALDH6A1, ALDH8A1, ALDOC, AMDHD1, ANXA10, AOX1, APOF, AQP9, AR, AZGP1, BCKDHB, BCO2, BLNK, C1R, C1S, C2, C3P1, C4BPA, C4BPB, C5, C6, C8A, C8B, C9,
CA2, CD302, CDO1, CFH, CFHR2, CFHR3, CFHR4, CFHR5, CFI, CFL2, CMTM8, CNDP1, CNGA1, COQ10A, CPB2, CPN1, CSRP2, CTBS, CUX2, CYP1A1, CYP1A2, CYP26A1, CYP2C19, CYP39A1, CYP3A4,
CYP4F2, CYP4F3, CYP7A1, DHODH, DHRS13, DIRAS3, DORIP1, DTX4, DUSP10, EPB41L5, ETNK2, F13B, F2, F9, FAM20A, FGGY, FLJ36848, FOLH1B, FOXA1, FOXA3, FZD5, GADD45G, GASK1A, GFRA1, GGH,
GHR, GLYAT, GNE, GNMT, GPLD1, GPR37, GPR88, GRAMD1C, GRB14, GSTT2, H1-0, HAL, HAO2, HHEX, HJV, HMGCR, HMGCS1, HPGD, HPX, HSD11B1, HSD17B6, IDH2, IGF1, IGF2, IGFALS,
IGFBP2, IGSF9, IL13RA1, IL1RAP, INSIG1, ISM1, ITIH4, KBTBD7, KCNN2, KCNT2, KLB, KLKB1, KNG1, LINC01018, LINC01093, LIPC, LIPG, LOC100129447, LOC100287807, LOC100506941, LOC100507389, LOC100509558, LOC101928505, LPA, LPGAT1,
LRG1, MAMDC2, MAN1A1, MAP3K21, MCEE, MGAM, MMRN1, MSMO1, MT1M, MTARC2, NDUFAF6, NECTIN3, NR1H4, NR1I3, NR3C2, NR5A2, ORM1, ORM2, PCOLCE2, PCSK9, PDIA5, PGLYRP2, PGRMC1, PLG, PLGLB2,
PNPLA3, PON1, PON3, PPM1E, PPP1R1A, PPP1R3C, PRG4, PRRG4, PTPN3, PXMP2, PZP, RAB33B, RBMXL1, RCAN2, RDH16, RIDA, RUNDC3B, SAA2, SC5D, SELE, SEMA4B, SERPINA10, SERPINA5, SERPINC1, SERPINF1,
SERPING1, SGPP1, SLC10A1, SLC13A5, SLC16A10, SLC16A2, SLC17A2, SLC19A3, SLC1A1, SLC2A10, SLC38A3, SLC38A4, SLC41A2, SLC47A1, SLC6A1, SLC6A16, SLCO1B1, SLCO1B3, SLCO4C1, SLPI, SNCAIP-AS3, SPP2, SQLE, SRD5A2, ST3GAL6,
ST6GAL1, STARD4, SYBU, SYT17, TBC1D8B, TDO2, TENM1, TENM2, TFR2, THRSP, TMEM170B, TMEM182, TMEM220, TMEM41B, TMEM45A, TPST1, TSLP, TTC36, TTPA, XIST, ZCCHC24, ZG16, ZNF385B, ZNRF2
